Organism: Homo sapiens
Source: Enrichr library LINCS L1000 Chem Pert
Set type: genes differentially expressed after treatment with a drug or compound
Resource: https://clue.io/

Up-regulated or higher (96):
DGUOK, KAZN, G3BP2, DEFB1, ARL4C, KIR3DL1, IDH3A, NPAT, CEP76, ELAC2, APOC4, CPD, CEACAM6, ADAMTS8, TBC1D1, KLK8, MACIR, BBIP1, AGTR1, NR2F6, AKR1C1, HNRNPL, BTBD7, CAPN10, FAM13B,
LOC100287387, DPT, PPP1R15A, ZWILCH, AMDHD2, FAIM, BRCA2, ADCK2, CREB1, MTFR1, IER3IP1, CAPG, CYP1A2, ALMS1, P2RY2, ENPP1, DOCK6, ITGB3, RBCK1, IDH2, ADCY2, PMPCA, TOX4, ITGB4, CCDC170,
RRP1B, KBTBD11, BAZ2A, TCF12, LMO4, PAX4, RANBP2, GPR85, NOS2, ENDOU, CDV3, LMF2, ECPAS, JPH3, ITGB5, PRPF18, PLCE1, NPR3, HLA-DRA, ST3GAL6, AGER, PPWD1, TGFB2, NPR2, IFT81,
PROM1, KCNH4, CCR1, KIAA0319L, DDX10, ITGA8, APMAP, KLK13, CBFA2T2, P2RY14, DOCK9, ATP2A3, PNLIPRP2, GYG2, ZNF512B, DPYSL4, ASPH, TMEM156, CDC14B, NOTCH2, AGTR2

Down-regulated or lower (72):
USP1, FKBP4, PHKB, NOP16, CCR9, AQP1, PGRMC1, CHRNG, OPLAH, CARMIL1, CALML4, CENPC, HLA-C, OARD1, BHMT2, INPP1, CCKBR, MYDGF, RNH1, ABR, HOPX, HSPH1, ZNF586, LIPA, PUM2,
SQOR, PCM1, DAXX, HFE, OTUB1, DMTF1, ARHGAP44, CDC42, TUBB6, PHGDH, ADAM22, RAB3GAP1, DCLK2, STAT5B, USP6NL, IPO13, ATP6V1E1, SMYD3, SEC61A2, CES2, CLPX, RPIA, CHM, CYLD, PKLR,
FOXC2, SLC35A1, ARL3, DLGAP1, SNTB2, CREBL2, CD7, AURKA, RPL18, RALA, ANKMY1, CSNK1A1, DDX4, DYNLL1, CLEC16A, EPHB1, PAGR1, EML3, ANGPTL2, KLHL21, IGHM, MELK

Gene list: CPC006 HCC515 6H-BRD-K49371609-0.09
